# MCF7 DANUSERTIB 10NM 24H

Organism: Homo sapiens
Source: Enrichr library Sciplex Drug Perturbation Signatures 2025
Set type: genes differentially expressed after treatment with a drug or compound
Resource: https://jaspar.elixir.no/

Up-regulated or higher (499):
AAK1, ABCA3, ABCC1, ABCC5, ABHD17C, ABL2, ACER2, ACSL3, ACTG1, ACTN4, ACTR2, ADAR, ADGRE5, ADNP, AEBP2, AFF1, AGR2, ALCAM, ANK3, ANKIB1, ANKRD17, ANKRD27, ANKRD50, ANXA2, ANXA7,
AOPEP, AP1G1, APP, APPBP2, ARF1, ARF4, ARHGAP12, ARID4B, ARIH1, ARL15, ARPC5, ARRB1, ASH1L, ASPH, ASXL2, ATAD2B, ATL2, ATOSA, ATP1B1, ATP1B3, ATP2B1, ATP5MF, ATXN7, AZIN1, B4GALT1,
BASP1, BBX, BRAT1, BZW2, CADM1, CALCR, CALU, CAMK1D, CAMSAP2, CASK, CCDC6, CCDC85C, CCNY, CD9, CDC73, CDK19, CDK8, CDPF1, CEMIP2, CERS2, CHFR, CHKA, CHMP4C, CHST15, CLASP1,
CLASP2, CLDN3, CLDN4, CLDN7, CLIC4, CLIP1, CLU, CMC1, CMYA5, CNOT1, CNOT2, CNOT6, COBL, COBLL1, COL4A5, COL5A1, COP1, COX6C, CPEB2, CPEB4, CSAD, CSDE1, CST3, CTNNA1, CTNNBL1,
CTSD, CUEDC1, DAAM1, DDAH1, DDB2, DECR1, DENND4A, DIAPH1, DIP2B, DIP2C, DLG1, DLG5, DNAJB12, DNMBP, DOCK1, DPYD, DRAM1, DSTN, DTNA, DUSP16, DUSP4, EEF1A2, EEIG1, EGR1, EHD4,
EIF2AK3, EIF4G3, ELF3, EMC3, EMCN, EPC1, EPHA6, ERBB4, ERRFI1, ESF1, EXT1, EZR, FAM107B, FAM174B, FAT1, FBXL17, FBXL5, FBXW4, FERMT2, FGD4, FKBP3, FNBP1, FNBP4, FNDC3B, FOS,
FOSL1, FOXA1, FRS2, FTH1, FUT8, FZR1, GALNT15, GALNT6, GAPDH, GATAD2B, GDF15, GDI2, GIPC1, GLCCI1, GNPNAT1, GNS, GOLGA4, GPHN, GPRC5A, GRB2, GRINA, GRN, GSK3B, GSPT1, H2BC5,
HADHB, HERC1, HERC4, HIF1A, HM13, HRNR, HS2ST1, HSPB1, IDH2, IER2, IER3, IFI27, IFI6, IGSF1, INO80, INPP4B, INTS6, INVS, IP6K2, ISG20L2, ITGB1, ITGB4, ITGB5, ITPK1, ITPKC,
JAK2, JUP, KCMF1, KCTD20, KDM2A, KDM4B, KDM5B, KIAA0232, KITLG, KLF6, KLF9, KLHL24, KRIT1, KRT18, KRT8, KRT80, KSR1, LAMA5, LARP4B, LCOR, LGALS3, LGALS3BP, LITAF, LLGL2, LMCD1,
LNX2, LOC112694756, LPIN2, LPP, LRRFIP1, LTBP1, MACC1, MAML3, MAN1A1, MAP3K1, MAP3K13, MAPK1IP1L, MARK2, MARK3, MAST2, MB21D2, MBOAT7, MBTD1, MDGA2, MDM2, MED12, MED13, MED13L, MFGE8, MGLL,
MGRN1, MICAL3, MIDEAS, MLPH, MMAB, MORC2, MORF4L2, MPP2, MRTFA, MSI2, MYCBP2, MYH9, MYL6, MYO1D, MYO1E, MYOF, NAV1, NAV2, NBEAL1, NCKAP1, NCKAP5, NCOA3, NEBL, NECTIN2, NEDD4L,
NEDD9, NEO1, NFAT5, NIPBL, NIPSNAP1, NOCT, NPAS3, NPNT, NR1D2, NR4A1, NRCAM, NRIP1, NRP1, NUMB, OSBPL8, OSGIN2, OXR1, OXSR1, PACS1, PALLD, PAN3, PAPOLA, PAPSS2, PARD3, PAWR,
PCNX1, PDCD4, PDE4D, PDE6D, PDLIM5, PGR, PHGDH, PIEZO1, PIGU, PKM, PKN2, PLCB1, PLEKHA7, PLXNB2, PMEPA1, PODXL, PPFIA1, PPIA, PPL, PPM1D, PPM1H, PPP1R13B, PPP1R15B, PPP3CA, PPT1,
PREPL, PRPF38B, PSD3, PSMD5, PSME4, PTK2, PTPN1, PTPN2, PTPRE, PTPRK, QPCTL, RAB10, RAB3GAP1, RAB6A, RAB7A, RAD51C, RALGAPA2, RAPGEF2, RBM8A, RCOR1, RHEB, RHPN2, RIGI, RMND5B, RNF10,
RNF111, RNF213, ROCK2, RPL12, RPL31, RPL32, RPLP0, RPS11, RPS12, RPS15, RPS17, RPS29, RPS4X, RRM2B, RUNDC1, RUNX1, S100A10, SAMD12, SARS2, SCCPDH, SDK1, SEC24A, SEC31A, SELENOI, SEPTIN9,
SERINC5, SERP1, SESN1, SESTD1, SETD5, SFTPA2, SGCG, SGMS1, SH3BGRL, SH3BP5, SHISA5, SIK3, SIPA1L1, SIPA1L3, SKIL, SLC19A2, SLC25A25, SLC26A2, SLC37A1, SLC38A2, SLC7A6, SLTM, SMAD3, SNF8, SNX14,
SNX29, SOS2, SPAG9, SPIRE1, SPRED2, SPTBN1, SPTSSB, SQSTM1, SRGAP1, SRP54, SRSF4, SSH2, ST3GAL1, STC2, STK40, STOM, STX12, SUCO, SULF2, SYTL2, TAF2, TANC2, TASOR2, TBCE, TCF7L2,
TFAP2C, TGOLN2, THADA, THSD4, TMED10, TMED3, TMED8, TMEM120B, TMEM150C, TMEM164, TMEM184B, TMEM192, TMEM65, TMEM87A, TMPRSS4, TOB1, TOB2, TOM1L2, TOP1, TPI1, TPM1, TPM4, TRAFD1, TRAK1, TRIM37,
TRIP12, TRPS1, TSC22D2, TTC7A, TUFT1, TXNDC16, UBA52, UBAP2, UBE2G2, UBE2H, UBE2I, UBE2K, UBE2M, UBQLN1, UBR5, UBTF, UGDH, ULK1, USP22, USP34, USP9X, VAV2, VCL, VMP1, VPS53,
WAC, WARS1, WDR20, WDR37, WDR70, WEE1, WWP1, XBP1, XPO5, YBX3, YES1, YWHAG, YWHAZ, ZCCHC10, ZFYVE1, ZMPSTE24, ZMYM2, ZMYM4, ZNF217, ZNF335, ZNF609, ZNF654, ZNHIT1, ZSWIM6

Down-regulated or lower (499):
ABHD2 ABI2 ACBD6 ADAMTS19 ADCY1 ADCY9 ADGRV1 ADIPOR2 AFAP1 AFF4 AGAP1 AGO2 AGPAT2 AHNAK AK8 AKAP1 AKAP11 AKAP9 ALG13 AMZ1 ANGEL1 ANKLE2 ANKRD11 ANLN ANO10
ANP32B APBB2 API5 APOLD1 ARHGAP35 ARL6IP1 ARMC8 ASAP1 ASCC2 ASPM ATAD2 ATF7IP ATL3 ATP11B ATP1A4 ATP2A2 ATP5F1B ATP8B1 AUTS2 AVL9 BABAM2 BARD1 BBLN BCAS1 BCAS3
BCAS4 BCL2L13 BIN3 BIRC5 BLM BMP7 BPTF BRAF BRCA1 BRCA2 BRI3BP BRIP1 BRWD1 BTBD7 BTN3A3 CACNG4 CALM1 CALR CAPNS1 CASZ1 CBX5 CCT3 CD47 CD81 CDK7
CDV3 CEACAM5 CELSR2 CENPF CEP15 CFAP44 CFDP1 CHCHD2 CHD6 CHD7 CHN1 CKAP4 CKAP5 CMIP CMSS1 CMTM6 CNKSR3 CNOT10 COA1 COL12A1 COPE CPA6 CPSF2 CREB1 CSE1L
CTNND2 CYB561 CYBA CYP1B1 DCAF7 DDX6 DENR DGKH DICER1 DIP2A DIS3L DLGAP3 DNAJA1 DNAJC15 DNM2 DNMT1 DPAGT1 DROSHA DSCAM DYNC1H1 E2F3 EEA1 EEF2 EHBP1 EIF1
EIF3A EIF3B EIF3E EIF4B EIF4G1 ELAPOR1 ELP2 ENO1 EPB41L5 ERCC8 ESR1 EVL EVPL FAF1 FAM120A FAM168A FANCA FANCC FANCI FAU FBXO11 FCHSD2 FEZ2 FGF12 FNDC3A
FOXK2 FOXP1 FRYL FTO GALNT10 GAS2L3 GFRA1 GINS1 GLG1 GNPTAB GPATCH2 GPBP1 GPC6 GPR137B GREB1 GRHL2 GTF3C2 H2AJ H2AZ2 HDHD3 HDLBP HEATR1 HEATR6 HERC2 HIBCH
HIP1 HLCS HLTF HMCN1 HMGB1 HNRNPC HNRNPLL HS3ST3A1 HSP90AA1 HSP90B1 HSPD1 HUWE1 IGF1R IGFBP5 ILF3 IMMP2L INTS4 IPO9 ITPRID2 IVD JARID2 JMJD1C KAT6B KCNK6 KDM2B
KIAA0586 KIAA1958 KIF11 KIF18B KIF4A KLHL20 KLHL5 KMT2C KNL1 KYNU LAMP2 LARS2 LRIF1 LRMDA LRP1B MACF1 MAGI3 MALRD1 MAP3K20 MAP4 MAPK6 MAPK9 MAST4 MAZ MBD4
MBD5 MCM3AP MECOM MGA MGMT MIS18BP1 MKI67 MMS22L MNAT1 MPHOSPH8 MRPL13 MSL2 MTCH1 MTCL2 MTHFD1 MUSK MYO19 MYO5A NAP1L1 NCAM2 NCOA1 NCOA2 NCOR1 NDUFA10 NDUFS1
NFIB NHERF1 NIPAL2 NOL11 NOP58 NOS1AP NOTCH2 NOTCH3 NPM1 NR2F2 NSD2 NSD3 NSMCE2 NUCKS1 NUDCD3 NUFIP2 NUMA1 NUP214 NVL OSBPL1A PABPC1 PARD3B PARD6B PBX1 PBX3
PCCA PCLO PCM1 PCMTD2 PDIA6 PDS5A PDS5B PFKFB3 PFKL PFN1 PHACTR4 PHF8 PHPT1 PHYKPL PLOD1 PLXDC2 POLA2 PPA2 PPCDC PPDPF PPIP5K1 PPM1E PPM1G PPP1CA PPP2R2D
PPP2R5C PPP4R3B PRDX5 PRICKLE2 PRKCE PRKCI PRKDC PRKRIP1 PRPF3 PRPF6 PRR11 PRRC2B PRRC2C PSMB2 PSMD14 PTCD3 PTMA PTRH2 PUM1 PUS7 R3HDM2 RAB31 RAB33B RABGAP1 RAD21
RAD51B RALY RANBP10 RANBP17 RANBP9 RARS2 RBL1 RBM4 RBM6 RBPMS RERG RFWD3 RFX7 RHOBTB3 RMND1 RNF115 RPL13A RPL29 RPL30 RPL35 RPL4 RPL6 RPL7A RPL8 RPLP1
RPN1 RPS18 RPS2 RPS24 RPS25 RPS6 RPS6KA5 RPS7 RPS8 RPS9 RREB1 RSF1 RSL1D1 RSL24D1 RTF2 RXRA SACK1B SAMD1 SASH1 SBNO1 SCD SCD5 SCLT1 SCUBE2 SDF4
SEC11A SERBP1 SET SETD3 SEZ6L2 SF3B3 SFPQ SFXN1 SHANK2 SHMT1 SHROOM2 SIKE1 SIL1 SKA2 SKA3 SLC24A3 SLC25A21 SLC35E1 SLC35F5 SLC38A1 SLC39A11 SLC39A6 SLC9A2 SLF2 SMAD2
SMARCC1 SMIM44 SMYD3 SND1 SNX6 SON SOS1 SPIDR SPPL2A SPTLC2 SQLE SREBF2 SRPK2 SRRM2 SSBP2 SSBP3 SSR2 STAT3 STK24 STMN1 STRBP SUMF1 SUPT16H SYAP1 SYNE2
SYNGR2 TAF1 TARBP1 TASOR TBC1D16 TBC1D5 TBC1D9 TCF12 TCF20 THOC7 TICRR TM7SF2 TMCC1 TMOD3 TMPO TMTC2 TNPO3 TNRC6B TOMM20 TOP2A TOP6BL TOPBP1 TPM3 TPR TPT1
TRA2A TRAP1 TRERF1 TRIM25 TRIM28 TRIM56 TRIP11 TRIQK TTC19 TUBA1B TUBB TUBB4B TUBD1 TUG1 UBA1 ULK4 URI1 VAPB VAV3 VBP1 VKORC1 VPS13B VPS13D VPS72 VPS8
VRK1 WASL WDHD1 WWOX XPO1 XRCC6 YWHAE ZBTB7A ZC3H13 ZC3HAV1 ZCCHC8 ZDHHC12 ZFP64 ZMYND8 ZNF106 ZNF236 ZNF292 ZNF367 ZNF43 ZNF638 ZNF804B ZRANB3 ZWILCH ZXDC
